# AB-53-AW00_0.1uM

Organism: Homo sapiens
Source: Harmonizome dataset NIBR DRUG-seq U2OS MoA Box Gene Expression Profiles
Set type: drug perturbation
Association: gene-drug perturbation associations by differential expression of gene following drug perturbation
Measurement: gene expression by RNA-seq

Dose=0.1uM, Deferasirox (Novartis, 214348)

Increased expression (13):
- RPL35 (ribosomal protein L35)
- GAPDH (glyceraldehyde-3-phosphate dehydrogenase)
- NDUFB7 (NADH:ubiquinone oxidoreductase subunit B7)
- TRMT112 (tRNA methyltransferase activator subunit 11-2)
- CSNK2B (casein kinase 2 beta)
- FAU (FAU ubiquitin like and ribosomal protein S30 fusion)
- NDUFA11 (NADH:ubiquinone oxidoreductase subunit A11)
- DNAJC8 (DnaJ heat shock protein family (Hsp40) member C8)
- LGALS1 (galectin 1)
- NDUFB11 (NADH:ubiquinone oxidoreductase subunit B11)
- TMEM258 (transmembrane protein 258)
- ELOB (elongin B)
- C19orf33 (chromosome 19 open reading frame 33)

Decreased expression (1):
- HELZ (helicase with zinc finger)

Link: https://pubchem.ncbi.nlm.nih.gov/compound/214348
